GRK6 knockdown 96h MCF7
Homo sapiens, Enrichr library L1000 Kinase and GPCR Perturbations

Set type: genes differentially expressed after knockdown, knockout, mutation or overexpression of the named gene
Resource: https://clue.io/

Up-regulated or higher (300):
AAR2, ACOT7, ADAM29, ADAMTS6, ADD1, ADGRG1, ADORA1, ADPGK, ADPRH, AGPAT3, AJAP1, AKAP1, AKAP6, AKAP8L, ALDOAP2, ALDOC, AMBRA1, ANKMY1, APBB2, APC2, APOBEC3F, APOL3, ARHGAP1, ARHGAP44, ARHGEF15,
ARPC4, ARSD, ASCL3, ASMTL, ASMTL-AS1, ASTN2, ATP5PF, ATP7A, ATXN3, BAG1, BCAS4, BPNT2, BRF1, BRWD1, BTNL2, C2CD2L, C9ORF38, CAPN10, CARD14, CBARP, CBFB, CBLIF, CBLN1, CCDC22, CCDC82,
CDC40, CDKN2A, CEACAM5, CEP164, CERNA1, CHIA, CIB1, CIITA, CLEC1A, CMKLR2, CNTN6, COLGALT1, COPS2, COX4I1, CPT2, CRISP2, CSN3, CSNK1G1, CSTF2, CTSK, CYLC2, CYP2D6, DBI, DDX4, DEPDC5,
DFFB, DIAPH2-AS1, DLX5, EHD4, ENGASE, EPHA7, EPM2A, ERG28, ETV6, EXD3, EXOC3, FANCA, FASLG, FHIP2B, FLJ20712, FMO6P, FOS, FOXE3, FSHR, FSTL4, G3BP1, GALNS, GAN, GAPDHS, GATD3,
GIGYF2, GNA14, GNAT1, HHLA2, HIGD1B, HLA-DMA, HMGA2, HNRNPR, HNRNPU, HOOK2, HR44, HYAL3, ICAM2, IDH3A, IDO1, IFNB1, IGHG1, IGSF1, IL16, ING1, ING4, INTS1, JMJD7, KANK1, KIAA0509,
KLHL1, KLHL20, KLHL25, KLRA1P, KRT37, KRTAP5-8, LIMK1, LIPA, LLGL1, LMF1, LOC100131532, LOC100505960, LOC647070, LPO, LRP5L, LRTM1, LUZP2, LZTS1, MAP4K1, MAPK13, MATR3, MBD5, MBTPS1, MFAP3L, MPPE1,
MSH3, MTMR3, MTREX, MYH6, MYO15A, MYO6, MZF1, NADSYN1, NAIP, NAP1L4, NDUFAF1, NDUFB5, NEK9, NELFA, NEMF, NFYA, NOD1, NOS3, NPY2R, NR1H4, NYX, OPHN1, OR2H2, ORAI3, OSM,
OTOF, PACC1, PAFAH1B2, PARP4, PCYT2, PDE10A, PDZD7, PEX16, PEX5, PFDN6, PFKFB4, PIEZO1, PIGB, PIGK, PIGT, PIP5K1B, PKP2, PLCD1, PLEKHS1, PLXNA1, POLL, PPIP5K2, PPM1F, PPP2R5A, PPP5C,
PREX2, PSMD2, PTP4A3, QKI, RAB6A, RANBP3, RAP1GAP, RAPSN, RBKS, RCL1, REEP5, RERGL, RIT2, RNF122, RNF185, ROGDI, RPH3A, RPL36, RRP8, RUNX1, SAFB, SAP30L-AS1, SARDH, SCAND2P, SCN5A,
SEC14L5, SECTM1, SEPTIN4, SERPINB8, SETD1B, SETD4, SH2D4A, SHANK2, SIKE1, SIRT6, SKIC8, SLC12A4, SLC19A1, SLC25A30, SLC35H1, SLC45A2, SLC66A2, SLC9A5, SLCO1A2, SNAP25, SNX1, SPINT3, SPMAP2, SPOCK3, SREK1,
ST20, STAM2, STK38L, STRA13, TAS2R4, TBCCD1, TBX6, TDRKH, TEX2, TEX264, TEX41, TGFA, THTPA, TK2, TLN2, TLR8, TMC6, TMC7, TMED1, TMEM184C, TOR1B, TRAPPC10, TRAPPC2, TRAPPC9, TRBV10-2,
TRMT61A, TRMU, TSC1, TSSK2, TUBBP5, UBE2M, UBQLN3, UNC45A, USP29, USP5, UTP3, VAV3, VPS13B, WDR4, WRAP53, ZBTB33, ZCCHC10, ZNF202, ZNF287, ZNF586, ZNF702P, ZNF710, ZNF767P, ZNRD2, ZSCAN32

Down-regulated or lower (300):
CD160, RASSF9, PGAP6, EMC3, BTNL3, CYP20A1, TGFBR2, LRRC14, MAP4K3, GBA3, PPIEL, LBR, NECTIN1, TMEM50A, KLF5, POLR1F, ENTPD5, HNRNPA3P1, RBM8A, OS9, PURG, RAB3B, LYRM4, XRCC5, BBS4,
GFPT1, DGCR5, ATXN7L1, BUB1, SCML2, TIMP4, DENND6B, EXTL3, RBM42, CEACAM3, TLE1, DMXL1, CRYGC, ELAC2, MRPS16, IL37, PSMG1, A1CF, GUCY1B2, ITGAE, PPP2R5E, KANK3, CYP2A7P1, KCTD9, FAM3A,
MMP19, FZD1, KIF3C, MAP3K10, TIMM9, SNAPC2, ZNF10, MON2, NF2, GUCY1B1, SUMO2, MOB4, MYT1L, WEE1, SMG5, BRD7P3, PBK, ZNF407, STUB1, POLR2I, RETREG3, COX10, BLTP3B, ZFTA, SPEG,
FBXO11, ASNSD1, TUBB1, C1QL1, RBM7, G6PC1, NR2F6, PRDM16, DCX, SLC5A6, H2BC5, TACR1, GPR85, EEA1, SNRPE, CACNA1F, RPSA, IFNGR2, E2F1, TSNAX, IMMT, CALU, OCLN, KLK3, FBXO42,
EIF3I, PITPNC1, LRRC42, CAPN5, SRM, ALAS1, CENPF, LAMB4, CDK4, GNPDA1, CTDSP2, RPP38, OBP2A, SLC18A1, GINS1, CYP7B1, ABHD5, PYGO1, GNL3L, CC2D1A, GLI3, RPS6KA3, PAGR1, SPAG5, SPTBN4,
PKMYT1, SNRNP27, SNN, ELAVL4, CDK5R2, WDR11, SPRED2, GJA9, ECE2, YME1L1, UBR7, IFNA1, NEUROG2, HJURP, RPL38, ACKR5, ZNF221, LATS1, TNFRSF21, DGKQ, RNF17, SLC19A4P, GNMT, KLF12, PTCD1,
CHRNA1, BUB1B, TMEM40, GOLGA2, CD2AP, PCNA, FNBP1L, OCM2, DDT, DLEU2, GTF2A2, SMARCD3, DDX42, IL23A, SDHB, DTNB, SNTB2, PTPN1, FAM153A, CHD3, GRINA, SSBP3, MOS, KIAA0408, SLC15A1,
S100A5, NBPF10, PPP1R3A, DSN1, MYO1B, DRD3, FBXW10B, SMG7, TBR1, PAX2, NRF1, ORAI2, WSB1, GRM1, CPED1, EIF2D, CLN8, ATF2, SMPDL3B, MED22, HTR7P1, UBTF, ABR, SLC35B1, PTGES3,
HNF4G, RGS11, KIAA0087, RAI2, RBM15, ARMCX4, TRAM1, ADRB1, SRR, CUL3, USP49, CFP, FAIM, CCKAR, TRIM46, SRRM1, SNX2, NKX2-8, TPM2, H2BC11, RCE1, RALGPS2, CSPG5, KALRN, AKR7A3,
COPS3, RPS6, PRSS23, SEC23A, KIF2C, EXOC6B, RPL19, MYBPC3, SLC5A4, BNIP3, PLPPR2, ZMYM3, PSMC6, ASIC3, TAB2, S100A13, PPP1R14D, RASSF8, DAD1, CASP10, ZC3H15, MNAT1, PIMREG, S100G, SREK1IP1,
KPNA3, ZNF132, PCMT1, CACNA1I, NAALADL1, PAK6, TCP1, COL19A1, CADM4, METTL5, KLRD1, PDLIM4, NEDD8, SRD5A1, MSTN, EEF1A2, SLC4A1AP, TTTY2, ENPEP, ARPC1B, ATP11B, TFR2, KCNH1, UPB1, H2BC21,
POU6F2, KIR2DS2, SYNGR3, LDB2, CDKL5, ASPM, R3HCC1, MCPH1, ELP6, ABCD3, RDH5, ZNF813, GUK1, ZNF12, PARD6B, NSL1, CDC25A, ATG12, XPO1, VPS11, KPNA6, COQ3, CSHL1, NLGN4Y, COMMD3
